LJP007 A375 24H-SGI-1776-10
Homo sapiens, Enrichr library LINCS L1000 Chem Pert

Set type: genes differentially expressed after treatment with a drug or compound
Resource: https://clue.io/

Up-regulated or higher (138):
A2M ACACA ACAT2 ACLY ACOX2 ACSL3 AHNAK2 AKR1C2 ALDH3A2 ALDOA ALDOC APOD BTG2 C14orf132 C3 CAMK2N1 CAPN3 CCNG2 CD24 CEACAM6 CES1 CES2 COLEC12 COXFA4L2 CRABP2
CTSK CYP1B1 CYP51A1 DBI DHCR24 DHCR7 DMBT1 DUSP4 EGFL6 ELOVL6 EPS8 ERBB3 ERG28 FADS1 FADS2 FASN FDFT1 FDPS FGG FN1 FXYD3 G6PD GPATCH8 GPRC5A GPX2
GSTA4 HACD1 HMG20B HMGCR HMGCS1 IDH1 IDI1 IFITM1 INSIG1 IRS2 KRT15 KRT6A LDLR LDOC1 LGALS3BP LGR5 LRIG1 LSS MAGED1 MAOA ME1 ME2 MGP MINDY1 MSMO1
MTUS1 MVP NRIP1 NSDHL NTS NUPR1 OPHN1 ORAI3 PAIP1 PERP PHLDA1 PLPP3 PRAME PRNP QPCT R3HDM2 RHOV ROBO1 SC5D SCARB1 SCD SCGB1A1 SERPINA3 SERPINB13 SERPINB3
SERPINE2 SERPINF1 SFN SFTPA2 SFTPB SFTPC SLC1A4 SLC67A1 SPRR1B SQLE SQSTM1 SREBF1 SREBF2 SRSF5 STK26 STXBP1 SVIL TF TFAP2A TFPI TM7SF2 TMCC1 TMEM45A TMT1A TNC
TPP1 TRIM16 TRIM2 TRIM29 TST TUBA1A VAT1 VCAN WDTC1 WFDC2 WNT5A XIST YBX3

Down-regulated or lower (86):
- ACTN1 (actinin alpha 1)
- AUTS2 (activator of transcription and developmental regulator AUTS2)
- BIRC2 (baculoviral IAP repeat containing 2)
- BIRC5 (baculoviral IAP repeat containing 5)
- CA2 (carbonic anhydrase 2)
- CCN1 (cellular communication network factor 1)
- CCNA2 (cyclin A2)
- CCNE2 (cyclin E2)
- CD69 (CD69 molecule)
- CDC20 (cell division cycle 20)
- CDC25A (cell division cycle 25A)
- CDC6 (cell division cycle 6)
- CDK1 (cyclin dependent kinase 1)
- CHEK1 (checkpoint kinase 1)
- CKS1B (CDC28 protein kinase regulatory subunit 1B)
- CRIM1 (cysteine rich transmembrane BMP regulator 1)
- CYCS (cytochrome c, somatic)
- CYTL1 (cytokine like 1)
- DDX39A (DExD-box helicase 39A)
- DEK (DEK proto-oncogene)
- DMTF1 (cyclin D binding myb like transcription factor 1)
- DNASE1L3 (deoxyribonuclease 1L3)
- DONSON (DNA replication fork stabilization factor DONSON)
- DTL (denticleless E3 ubiquitin protein ligase adapter)
- DUSP2 (dual specificity phosphatase 2)
- ECI2 (enoyl-CoA delta isomerase 2)
- ELAVL1 (ELAV like RNA binding protein 1)
- EZH2 (enhancer of zeste 2 polycomb repressive complex 2 subunit)
- F2RL1 (F2R like trypsin receptor 1)
- FEN1 (flap structure-specific endonuclease 1)
- GATM (glycine amidinotransferase)
- GGH (gamma-glutamyl hydrolase)
- GINS2 (GINS complex subunit 2)
- GRWD1 (glutamate rich WD repeat containing 1)
- HAUS3 (HAUS augmin like complex subunit 3)
- HERC5 (HECT and RLD domain containing E3 ubiquitin protein ligase 5)
- HMGB2 (high mobility group box 2)
- HMGCS2 (3-hydroxy-3-methylglutaryl-CoA synthase 2)
- HSP90AA1 (heat shock protein 90 alpha family class A member 1)
- HSPD1 (heat shock protein family D (Hsp60) member 1)
- HSPH1 (heat shock protein family H (Hsp110) member 1)
- ICAM2 (intercellular adhesion molecule 2)
- IGFBP7 (insulin like growth factor binding protein 7)
- IGHM (immunoglobulin heavy constant mu)
- IGKC (immunoglobulin kappa constant)
- JCHAIN (joining chain of multimeric IgA and IgM)
- JMJD6 (jumonji domain containing 6, arginine demethylase and lysine hydroxylase)
- KIF20A (kinesin family member 20A)
- KLF10 (KLF transcription factor 10)
- LHX2 (LIM homeobox 2)
- MAD2L1 (mitotic arrest deficient 2 like 1)
- MCM3 (minichromosome maintenance complex component 3)
- MELK (maternal embryonic leucine zipper kinase)
- MT1F (metallothionein 1F)
- MT1M (metallothionein 1M)
- MYBL1 (MYB proto-oncogene like 1)
- MYBL2 (MYB proto-oncogene like 2)
- NCAPG (non-SMC condensin I complex subunit G)
- NPTX2 (neuronal pentraxin 2)
- PBK (PDZ binding kinase)
- PCK1 (phosphoenolpyruvate carboxykinase 1)
- PDP1 (pyruvate dehydrogenase phosphatase catalytic subunit 1)
- PHTF2 (putative homeodomain transcription factor 2)
- PLK1 (polo like kinase 1)
- POLE2 (DNA polymerase epsilon 2, accessory subunit)
- PROM1 (prominin 1)
- QKI (QKI, KH domain containing RNA binding)
- RGS4 (regulator of G protein signaling 4)
- RRM2 (ribonucleotide reductase regulatory subunit M2)
- SHCBP1 (SHC binding and spindle associated 1)
- SLC29A1 (solute carrier family 29 member 1 (Augustine blood group))
- SMURF2 (SMAD specific E3 ubiquitin protein ligase 2)
- SNRPA1 (small nuclear ribonucleoprotein polypeptide A')
- SORL1 (sortilin related receptor 1)
- STK17A (serine/threonine kinase 17a)
- STMN1 (stathmin 1)
- SUMO3 (small ubiquitin like modifier 3)
- TACC3 (transforming acidic coiled-coil containing protein 3)
- TIPIN (TIMELESS interacting protein)
- TMEM176B (transmembrane protein 176B)
- TOP2A (DNA topoisomerase II alpha)
- TPM1 (tropomyosin 1)
- TPM4 (tropomyosin 4)
- TPX2 (TPX2 microtubule nucleation factor)
- UBE2C (ubiquitin conjugating enzyme E2 C)
- VCAM1 (vascular cell adhesion molecule 1)
